Gene set: Chlorambucil-0.6 mg/kg in Corn Oil-Rat-Spleen-1d
Species: Rattus norvegicus
Database: Enrichr library DrugMatrix
Set type: genes differentially expressed in rat or human cells and tissues after a compound
Resource: https://ntp.niehs.nih.gov/drugmatrix/

Up-regulated or higher (315):
Pola2, Sgta, Cxcl10, Hspa8, Stk38, Tmem41a, Atp1b3, Eif4ebp1, Pnpla2, Jkamp, Ap2m1, Prkag1, C1qc, Copz1, Pcna, Prf1, Ppp1cc, Abcb10, Fcna, Pgam1, Marcksl1, Aldh16a1, Gpx3, Mpp1, Pfkl,
Lig1, Myh9, Ppp3ca, Stip1, Mbtps1, Ier2, Rmnd5a, Abcf2, Tln2, Sart3, Mknk1, RGD1563521, Stmp1, Acyp1, Rgr, Camta2, Pom121, Rhog, Cfl1, Srsf5, Ibsp, Sert1, Dynll1, Mbd3, RT1-Da,
Ptpn7, Gpha2, Git2, Chd3, Atp1a3, Cnpy3, Emc3, Il16, Sod1, Rpl32, Rpl10, Lage3, Alad, Xpo7, Dhrs1, Cnp, Arid2, Tle5, Smco4, Tpt1, Tbc1d2b, C19h1orf198, Copa, Lrba, Katnbl1,
Septin4, Rrp7a, Rack1, Tuba1b, Cc2d1b, Septin1, Col4a1, Iqgap3, Adgre5, Ppp1r9b, Gstm1, Asic3, Hk1, Snw1, Tubb4b, Acp5, Mpst, Psmb7, Thpol1, Ctbp1, Kmt2b, Pttg1ip, Pcolce, Sf3b2, RT1-DMa,
Pkdcc, Eva1b, Akt2, Abhd8, Lrg1, Ccl5, Ubqln1, Atp5mc2, Nherf1, Trim28, Lbr, Elmo2, Brd4, Rasa3, Prc1, Anapc2, Orm1, Osbpl9, Gnb1, Slc7a12, Usp7, Trak2, Cd63, Rfc2, Prelid1,
Serpini2, Maf1, Mybl2, Setd1a, Nploc4, Tubb5, Ghdc, Furin, Ctss, Rps10, Slc25a3, Map2k5, Fcgr3a, Unc119, Hprt1, Rpl39, Trnt1, C9h2orf69, Cdk1, Psme1, Arhgap45, Cad, Cxhxorf38, Kcna2, Wipf1,
Vps51, Dpm2, Cenpt, Cd36, Gtpbp2, Acta2, Prcc, Ypel3, Anapc5, Hal, Cd74, Degs1, Ifit1, Hcfc1r1, Esam, Srgn, Alox15, Clic2, Atosb, Eln, F5, Smad5, Ampd2, Nipsnap1, Cpeb4,
Il2rb, Ube2z, Hemgn, Sparc, Ramp2, Rnf114, Lgals3bp, Pafah1b1, Kcnn4, Tmem158, Ltbp4, Fbln5, Fcgrt, Prg2, Pklr, Zfp384, Selenop, Rab8b, Tob2, Ppp1r18, Clu, Per1, Pnrc1, Rnf10, Cox5a,
Marchf9, Grn, Ucp2, Padi3, Hmox1, Fmnl1, B3gnt7, Slc6a18, Psmd3, Prex1, Prdx2, Cyp1a1, Mfge8, Ttyh3, Ubr4, Psmd2, Wbp2, Taldo1, Fech, Hmgb2, LOC120102456, Neu2, Pnp, Exoc3l4, Snx3,
Itm2c, Lrp1, Dohh, Serpina3m, Psmb10, Fgl2, Cavin3, Capn1, Anp32e, Acsl4, Slc35b2, Agpat1, Wdr83os, Rheb, C1qbp, Eif5, Prph, Mgat1, Kansl2, Psmd11, Leng9, Btf3, RGD1561181, Gstp1, Gsta2,
Tcp1, Zranb3, Hipk1, Rhoa, Cyp2c22, Cd320, Nkg7, Sp140, Atp5mc3, Dennd4b, C1qa, Lat, Dpf1, S100a9, Lsp1, Zfp36, Vim, Lamp1, Eif4a1, Inpp5b, Shmt2, Fcnb, Ctdsp1, Myo1g, Mmp14,
Rsad2, Myo9a, Mkrn1, Nfkb1, Tatdn2, Bcr, Ywhah, Pygo2, Psmb9, Dpp7, Alas2, Mrpl17, Lamtor1, Rassf5, Cnppd1, Minpp1, Tmem176a, Gata1, Cln6, Vamp2, Tmcc2, Slc7a7, Coa5, Gda, Ldha,
Usp5, Rhoc, Srrm2, Apoe, Nap1l4, Rps3a, Plcg1, Flna, Prdx1, Khk, Gss, Btg2, Cuta, C1qb, Irf1

Down-regulated or lower (285):
Abi3bp, Acaa2, Adora3, Adra1b, Aif1, Akap17a, Amfr, Ankrd10, Ankrd13c, Anxa1, Ap1s2, Arhgdib, Arhgef18, Arl5c, Arl8b, Asxl1, Atp2b1, Atp5f1a, Atp5f1c, Atp5f1d, Atp5mc1, Atp5mf, Baat, Banf1, Blk,
Bst1, Bzw2, Ca2, Capn15, Cavin1, Ccl6, Ccnt2, Ccz1, Cd37, Cd48, Cd53, Cdc50a, Cert1, Chchd3, Chst10, Churc1, Cic, Cisd1, Clec4a3, Clta, Cndp1, Cnot10, Cops4, Coro1b, Cox7a2l,
Cox7b, Cp, Csrp1, Cstb, Ctsh, Cxcl12, Cxxc5, Cycs, Dab2ip, Dapk1, Ddx27, Ddx6, Dhrs11, Dnase1l3, Dot1l, Dstn, Dusp2, Dyrk2, Eef1b2, Eef1g, Efr3a, Ehd1, Eif2s2, Eif3a, Eif3h,
Eif4e, Eif5b-ps1, Emc10, Ewsr1, Faap24, Farsb, Fcf1, Fcmr, Fth1, Fyttd1, Galnt2, Glod5, Glul, Gmfg, Gpr21, H2az2, Hdip1, Hectd1, Hmbs, Hmga2, Hmgb1, Hmgn1, Hmgn3, Hnrnpk, Hnrnpm,
Hrg, Hsbp1, Hspe1, Hspg2, Hypk, Id2, Ikzf5, Il2rg, Impact, Inhbe, Ints14, Irf7, Jchain, Jmjd1c, Kank1, Krcc1, Lamtor2, Lcp2, Ldhal1, Limd2, Llph-ps1, LOC100910973, LOC366772, LOC494529, LOC685548,
Lsm5, Ltap1, Lyz2, Mag, Marcks, Mat2b, Mau2, Med1, Mgat3, Mgp, Micos10, Mmp2, Morc3, Mrpl18, Mrpl21, Mrpl9, Mrps28, Msl2, Mxd4, Mycbp2, Myo9b, Nap1l1, Ndufb7, Ndufv2, Nlgn2,
Nme2, Nop10, Nop53, Npc2, Npm1, Nptxr, Nufip1, Nxt1, Ostf1, Pacc1, Papss1, Pecr, Pfdn5, Pgap6, Pgk1, Pilrb2l2, Pip4k2a, Pkib, Plac8, Pop5, Popdc2, Ppa1, Ppp4r3a, Psenen, Psma2,
Psma5, Psmb3, Psmb4, Psme2, Ptcd3, Ptgds, Pth2r, Ptpn11, Ptpn18, Ptpn6, Ptprc, Pts, Qki, Rab24, Rab29, Rab2b, Rab5if, Rac1, Ran, Ranbp9, Rbbp6, Rbis, Rbm25, Rbm3, Rbm39,
Rilpl2, Rnasel, Rnaset2, Rnpc3, Rpl12, Rpl13a, Rpl23, Rpl29, Rpl35a, Rpl6, Rps15, Rps19, Rps20, Rps5, Rps7-ps20, Rps8, Rpsa, RT1-DMb, S100a4, Scn4a, Scn7a, Sec11a, Selenof, Selenoh, Selenow,
Sertad2, Shisa5, Skic8, Slc40a1, Slu7, Smim26, Smim7, Snrnp27, Snrpel1, Snx2, Snx5, Son, Spcs3, Spic, Spop, Ssr3, Stap1, Stk10, Stmn1, Sub1, Syvn1, Tacc3, Tacr1, Tagln2, Tardbp,
Tbca, Tbce, Tfrc, Tgoln2, Tmed7, Tmem134, Tmem263, Top1, Trappc13, Trim5, Trpm7, Tsc22d4, Tspan3, Txn1, Txnip, Tyrobp, Uba2, Ube2v2, Ubl3, Uqcrh, Use1, Usp2, Vdac3, Vegfa, Vps72,
Washc3, Wbp1l, Ybx1, Ybx3, Zbtb7a, Zc3h15-ps3, Zcchc7, Zdhhc20, Zfand6, Zfp638
